Gene set: Coumarin-111 mg/kg in Corn Oil-Rat-Bone marrow-0.25d
Species: Rattus norvegicus
Database: Enrichr library DrugMatrix
Set type: genes differentially expressed in rat or human cells and tissues after a compound
Resource: https://ntp.niehs.nih.gov/drugmatrix/

Up-regulated or higher (269):
Abcb6, Abtb1, Acta1, Adam15, Adgre5, Adora3, Akap17a, Alox15, Alox5ap, Anapc2, Anpep, Arap1, Arhgap45, Arpc1a, Arrdc1, Asb6, Asns, Atg101, Atg16l1, Atosb, Atp5mc3, Atp6v0b, Atp6v1c1, B3GNT1, Baat,
Banf1, Baz1b, Bcas2, Bloc1s2, Bnip3l, Brd2, Brpf1, C1qa, Capg, Capn15, Cc2d1b, Ccdc12, Ccl6, Cd74, Cdipt, Cdk11bl1, Cert1, Chac1, Chd3, Chst10, Cib1, Cic, Clcn1, Clk4, Cln6,
Cnn2, Cnppd1, Col1a1, Copb2, Cops4, Cotl1, Cox14, Cox7a2l, Cpeb4, Crebbp, Creg1, Csde1, Ctdsp1, Cyb561a3, Cyp1b1, Dapk1, Dctpp1, Ddi2, Dennd4b, Dhrs1, Dusp2, Dync1li2, Eif3g, Eif5, Emc6,
Erp29, Faap24, Fam111a, Fam120a, Fancd2, Fbxw11, Fcnb, Fgf9, Flna, Fmnl1, Foxa3, Gars1, Gata1, Gda, Ggh, Ghdc, Git2, Gldc, Gle1, Glod5, Gnb1, Gpsm3, Gpx3, Gripap1, Gstp1,
Gtpbp2, H1f0, Hbs1l, Hck, Hdgfl2, Hemgn, Hip1r, Hmga2, Hp, Hrg, Hspa8, Ibsp, Ikzf5, Il16, Inhbe, Isca1, Itpa, Kansl2, Kansl3, Kcnn4, Kel, Khk, Kifc1, Kmt2b, Kmt5c,
Lamtor1, Lcn2, Lig1, LOC312678, LOC682398, Lsm5, Lsp1, Lyl1, Mag, Map2k5, Mavs, Mcm4, Med1, Mgat3, Mknk1, Mkrn1, Mmp2, Morc3, Mpp1, Mrps5, Msrb1, Mta2, Mtarc2, Mthfd2, Mvd,
Myadm, Myl11, Myo1g, Ncoa3, Ndufb8, Nlgn2, Nptxr, Nsmaf, Nup210, Orm1, Pabir1, Pan3, Papss1, Pcsk7, Pecr, Pik3cd, Pitpnm1, Pklr, Plac8, Pmvk, Pnpla2, Pnrc2, Polr2g, Popdc2, Ppm1f,
Ppp1ca, Ppp4r3a, Prc1, Prcc, Prf1, Prph, Prr14, Psmb10, Psmb3, Psmb7, Psmc4, Psmd13, Psmd4, Psme4, Ptp4a3, Ptpn18, Ptpn6, Ptpn7, Pts, Pycard, Pygo2, Rab24, Rac1, Rai14, Rapsn,
Rassf5, Rbm22, Rbm8a, Rfx7, Rhoc, Rmnd5a, Rnf10, Rpl12, Rpl39, Rps3a, Rraga, S100a9, Sars1, Scn4a, Sdf2l1, Sdhb, Septin1, Serp1, Sert1, Setd1a, Sf3b2, Sft2d1, Sh2b1, Sike1, Skap2,
Slc3a2, Slc6a18, Slc7a1, Slc7a9, Slpi, Smad5, Smox, Sms, Sparc, Spc24, Sptlc1, Srrm2, Srsf5, Stmp1, Syk, Tacr1, Taldo1, Tbce, Tmcc2, Tmem134, Tmem256, Tmem50a, Tnfsf12, Tnpo3, Tor1aip1,
Tpsb2, Triobp, Trir, Trrap, Ttn, Tubb4b, Txnip, Tyrobp, Ubald1, Usp3, Usp5, Vps36, Vps51, Vsir, Wbp2, Yju2b, Ypel3, Ywhag, Ywhah

Down-regulated or lower (331):
Acaa2, Acly, Acta2, Acyp1, Adss2, Ahcy, Akr1a1, Akt2, Alad, Alas2, Anapc5, Ankrd13c, Anp32a, Anp32e, Anxa1, Ap1s2, Arf4, Arf5, Arhgdib, Atp1b3, Atp2b1, Atp5f1a, Atp5f1c, Atp5mc2, Atp5mf,
Atp5po, Aurkb, Babam1, Bcap31, Bpgm, Bri3, Brox, Bst1, Btf3, C17h6orf62-ps1, C1h11orf58, C1qb, C1qbp, C1qc, Ca2, Calm2, Calm3, Ccna2, Cd48, Cd53, Cd63, Cdc25b, Cdca4, Cdk1, Cdkn2c,
Cdv3l1, Ceacam9, Cept1, Cfl1, Churc1, Cks2, Clns1a, Clta, Cltc, Cndp1, Cnot8, Cnp, Copz1, Coq3, Cox5a, Cox7b, Cr1l, Ctbp1, Cxcl12, Cyb5a, Cycs, Cyp1a1, Dars1, Ddx6, Dek,
Dennd5a, Derl1, Dlgap5, Dnaja2, Dnajc9, Dnmt1, Dohh, Dstn, Dus1l, Dusp7, Dync1i2, Dynll1, Eef1e1, Eef1g, Emb, Esd, Etf1, Ezh1, Fam117a, Fam174a, Farsb, Fcna, Fech, Fem1b, Fen1,
Fnbp4, G3bp2, Gabarap, Gclm, Gdi2, Glul, Gpha2, Gpnmb, Grk2, Gspt1, Guk1, Gusb, Gypc, H2ax, H2az2, Hadhb, Hmbs, Hmgn1, Hnrnpa1, Hnrnpf, Hnrnpk, Hp1bp3, Hprt1, Hspa5, Hspe1,
Ifngr1, Igfbp5, Ilk, Immt, Inpp5b, Iqgap3, Irak1, Ivns1abp, Kcna2, Kdelr2, Pnp, Lage3, Lcp1, Ldha, Ldhal1, Lgals3, Lgals3bp, Lig4, LOC120102456, LOC366772, LOC685548, Lrba, Lrpprc, Ltap1, Lyz2,
Macroh2a1, Mcm5, Mdh2, Memo1, Mgst1, Mier1, Minpp1, Mki67, Mmp14, Mmp9, Mpst, Mrfap1, Mrpl18, Mrpl27, Mrpl53, Msh2, Mtmr2, Muc17, Myh9, Ncapd2, Ndel1, Ndufb10, Ndufb5, Nedd4l, Nedd8,
Nek9, Net1, Nfe2, Nipsnap3a, Nme2, Nnt, Nomo1, Nop58, Npc2, Npm1, Npy, Nup107, Nxt1, Ola1, P4hb, Pacc1, Paics, Papola, Pcbp1, Pdcd6ip, Pdia3, Pgam1, Pgk1, Pip4k2a, Pitpnb,
Pkib, Plcl2, Plk1, Polr2f, Pon2, Ppp1cb, Prdx1, Prdx2, Prg2, Prim1, Prkar2a, Prr13, Psma5, Psma6, Psmc1, Psme2, Ptcd3, Ptpa, Ptpn11, Puf60, Qki, Rab6a, Rack1, Rad23b, Raly,
Ran, Rasa3, Rb1, Rbbp7, RBMXRT, Rfc3, RGD1561181, RGD1564906, Rnaset2, Rnf187, Rnps1, Rpia, Rpl10, Rpl10a, Rpl23, Rpl29, Rpl32, Rpl35a, Rpl6, Rps10, Rps11, Rps15, Rps17, Rps19, Rps20,
Rps5, Rps6, Rps7-ps20, Rps8, Rpsa, Rrm1, Rrp7a, Rsad2, S100a4, Sdcbp, Sdf4, Sdhd, Sec11a, Sec11c, Selenof, Septin5, Septin9, Serf2, Sertad2, Sf3b3, Sh3bgrl3, Slc25a3, Slc38a2, Slc40a1, Slc7a12,
Snrnp27, Snrpb, Snrpel1, Snw1, Snx3, Snx5, Sod1, Spcs3, Srgn, Srm, Ssr2, Ssx2ip, Stk10, Stmn1, Stradb, Stt3b, Sub1, Supt16h, Tagln2, Tceal8, Tcp1, Tfrc, Tgoln2, Tln1, Tln2,
Tmed2, Tmed7, Tmem14c, Tmpo, Top1, Topbp1, Tpm4, Trak2, Trim27, Tsc22d1, Tsc22d4, Tuba1b, Tubb5, Txn1, Uba2, Ube2b, Ubr7, Ucp2, Uqcrh, Urod, Usp14, Usp33, Vdac2, Vdac3, Vim,
Vps25, Xpo7, Ybx1, Ybx3, Ypel4, Zc3h15-ps3
